Gene list: CPC019 A375 6H-BRD-A94377914-10.0
Species: Homo sapiens
Database: Enrichr library LINCS L1000 Chem Pert
Set type: genes differentially expressed after treatment with a drug or compound
Resource: https://clue.io/

Up-regulated or higher (200):
RRAGA, HADHA, ITPR2, CPNE3, H2AX, CELSR3, LAP3, CACNA1D, DMTN, LHFPL6, DDX52, FBXO42, APBA1, IGHM, PRY, DBR1, ABR, EMG1, ZNF91, EPAS1, CACNA1F, C1QB, MTERF3, ST3GAL6, NRXN2,
CMPK1, DMAC2, INE1, CALCRL, DSG2, NAXD, ARL4C, ALDH7A1, PMPCA, ANKRA2, FUT1, GAPDH, AKR1C3, APOE, KIF18B, AGRN, STX1A, MLLT11, ITPK1, ANXA11, COPS7B, ZNF512B, DST, ZSCAN32, ATP1B1,
ZNF862, BACE2, CLN5, ARHGEF18, JHY, MCOLN1, ATXN2L, HMOX2, ACKR4, ANGPTL4, MPIG6B, BNC2, NPBWR2, CREBL2, EZH1, TGFB2, EIF3A, NRG1, CTNNA1, ELK1, PPP6R1, CLEC1B, CFH, GOLGA1, IFI44L,
C6orf62, CHMP4A, TAF7L, CCND1, PPP1R14B, CYP51A1, ITGB3, EXOG, COPZ2, PTK2B, LEPR, POGLUT2, CCNA2, IDS, ALAS1, DPM2, CRISP1, CYP2E1, CUL4B, C1QA, RELB, AKR1C2, DCTD, BHMT2, NPY,
PYY, TANC2, DAP, EFCAB11, IL16, BAP1, COL18A1, ZNF593, STK10, CDC20, PCDH1, EDNRA, FBXO24, KCNQ1, GNAI3, AK2, NR0B1, CD2BP2, HEG1, SKIC2, GTF2H3, COPS8, STIMATE, CDKN2A, CIB2,
CAPN9, C10orf95, BNIP3, ARHGAP11A, PLPBP, CCDC144A, TGOLN2, RARB, ARHGAP29, ESRRA, TRIM2, KAZN, IL27RA, CRH, BATF, GLP2R, MAPK9, DR1, GRK6, GADD45A, GNAI2, ARFIP2, CA12, NEU2, C9ORF38,
NR0B2, VWA7, CREG1, ANGEL2, HOMER3, TAF9B, IFT74, ALDH9A1, AOC3, FBXL12, ABRAXAS2, RETREG2, PLXND1, SPIDR, PPP2R2D, AURKA, ZNF586, CD8B, GNB5, GNAQ, ADCK2, NR2F6, AQP4, PLS1, ADGRL4,
LAMA3, REX1BD, CHRDL1, DHRS12, SDHAF3, CCR9, CCNA1, APOC1, ACOX1, CALM1, CCN1, PGM1, ARHGAP28, DNAH3, MIF, PPP2R5D, DUSP22, ALDOB, PNLIPRP2, DNASE1L3, ARFGEF1, MAP3K4, CORO1A, NPHS1, DNMT3L

Down-regulated or lower (98):
ABL2, ACTR2, AGER, AGK, AHR, ALDH1L1, ALX3, ANXA2P3, AP3D1, ARHGAP25, ARID5B, ARL3, ASGR1, ATP5PO, BFSP1, BHLHE40, BMP4, BPHL, CALY, CAMSAP2, CAPZA2, CASP6, CCHCR1, CDHR1, CDK10,
CDK5RAP3, CDV3, CEP76, CHN2, CISD1, CLDN11, COL4A6, COL6A1, CROCC, CROCCP2, CSPG5, CYP1A1, CYP2A7P1, DAXX, DDX3X, DIP2C, DMAC2L, ECEL1, EIF3M, EIF4G1, EPHA3, EVI2B, EXOSC4, FAM149B1, FASLG,
FBXO28, FGA, FHL2, FKBP4, GABRR2, GNPDA1, H3C8, H4C5, HFE, HLA-DMA, HR44, HRC, HROB, HS3ST1, IFNA14, IL4R, JMJD6, JPT2, KNG1, LINC01565, LPGAT1, LYRM1, MAPKAPK2, METRN, MPP3,
NIPSNAP2, NUSAP1, PCM1, PLCE1, PPP1R17, PRR15L, PTPN1, RECK, RFX5, RPN1, RRP1B, RUVBL1, SESN1, SH3BP5, TCF3, TMCO1, TNPO2, TSPAN3, TUBB6, UBE2L6, VPS72, WDR83OS, ZNF395
